Organism: Homo sapiens
Source: Enrichr library Diabetes Perturbations GEO 2022
Set type: genes differentially expressed in disease samples or models against controls
Resource: https://appyters.maayanlab.cloud/#/Gene_Expression_T2D_Signatures

Up-regulated or higher (135):
- CLIP3 (CAP-Gly domain containing linker protein 3)
- CFAP69 (cilia and flagella associated protein 69)
- ETV1 (ETS variant transcription factor 1)
- SPSB4 (splA/ryanodine receptor domain and SOCS box containing 4)
- CIDEC (cell death inducing DFFA like effector c)
- CHPT1 (choline phosphotransferase 1)
- ERBB4 (erb-b2 receptor tyrosine kinase 4)
- SCUBE1 (signal peptide, CUB domain and EGF like domain containing 1)
- PLIN4 (perilipin 4)
- GNAI1 (G protein subunit alpha i1)
- FERMT1 (FERM domain containing kindlin 1)
- FOLH1 (folate hydrolase 1)
- GSN (gelsolin)
- SH2D2A (SH2 domain containing 2A)
- HGF (hepatocyte growth factor)
- LRRC69 (leucine rich repeat containing 69)
- B3GALT5 (beta-1,3-galactosyltransferase 5)
- CDH15 (cadherin 15)
- CYP8B1 (cytochrome P450 family 8 subfamily B member 1)
- AOX1 (aldehyde oxidase 1)
- UGT1A9 (UDP glucuronosyltransferase family 1 member A9)
- FAM131C (family with sequence similarity 131 member C)
- CFAP54 (cilia and flagella associated protein 54)
- ACSBG1 (acyl-CoA synthetase bubblegum family member 1)
- SDCBP2 (syndecan binding protein 2)
- FITM1 (fat storage inducing transmembrane protein 1)
- LHX4 (LIM homeobox 4)
- SLC16A13 (solute carrier family 16 member 13)
- ACOD1 (aconitate decarboxylase 1)
- R3HDML (R3H domain containing like)
- CACNG7 (calcium voltage-gated channel auxiliary subunit gamma 7)
- CCL5 (C-C motif chemokine ligand 5)
- CLSTN3 (calsyntenin 3)
- TMEM100 (transmembrane protein 100)
- SAA2 (serum amyloid A2)
- RHBG (Rh family B glycoprotein)
- FAM89A (family with sequence similarity 89 member A)
- FAM186A (family with sequence similarity 186 member A)
- SAA1 (serum amyloid A1)
- CYP7A1 (cytochrome P450 family 7 subfamily A member 1)
- MTNR1A (melatonin receptor 1A)
- SLC6A7 (solute carrier family 6 member 7)
- GPR18 (G protein-coupled receptor 18)
- TMPRSS9 (transmembrane serine protease 9)
- TTLL8 (tubulin tyrosine ligase like 8)
- GSTA2 (glutathione S-transferase alpha 2)
- SLC25A25 (solute carrier family 25 member 25)
- ORM2 (orosomucoid 2)
- PCDHGB2 (protocadherin gamma subfamily B, 2)
- SLC22A3 (solute carrier family 22 member 3)
- RGS5 (regulator of G protein signaling 5)
- UBD (ubiquitin like modifier D)
- CTSE (cathepsin E)
- NAT8 (N-acetyltransferase 8 (putative))
- SYNPO (synaptopodin)
- ALAS2 (5'-aminolevulinate synthase 2)
- FBXO40 (F-box protein 40)
- GAL3ST1 (galactose-3-O-sulfotransferase 1)
- CD8A (CD8 subunit alpha)
- CCL4 (C-C motif chemokine ligand 4)
- SLC24A3 (solute carrier family 24 member 3)
- SLC15A5 (solute carrier family 15 member 5)
- TSKU (tsukushi, small leucine rich proteoglycan)
- C9 (complement C9)
- SLC35F2 (solute carrier family 35 member F2)
- PPIL6 (peptidylprolyl isomerase like 6)
- SLC28A1 (solute carrier family 28 member 1)
- MAB21L2 (mab-21 like 2)
- SEMA5B (semaphorin 5B)
- CAMK2B (calcium/calmodulin dependent protein kinase II beta)
- OAT (ornithine aminotransferase)
- PAX8 (paired box 8)
- PHOSPHO1 (phosphoethanolamine/phosphocholine phosphatase 1)
- OBP2A (odorant binding protein 2A)
- PTGDS (prostaglandin D2 synthase)
- GEM (GTP binding protein overexpressed in skeletal muscle)
- NR4A2 (nuclear receptor subfamily 4 group A member 2)
- CD3G (CD3 gamma subunit of T-cell receptor complex)
- HTRA3 (HtrA serine peptidase 3)
- ADGRG5 (adhesion G protein-coupled receptor G5)
- EOMES (eomesodermin)
- TLR5 (toll like receptor 5)
- CSAD (cysteine sulfinic acid decarboxylase)
- CSRP3 (cysteine and glycine rich protein 3)
- SPOCK1 (SPARC (osteonectin), cwcv and kazal like domains proteoglycan 1)
- SPRR1A (small proline rich protein 1A)
- BHMT (betaine--homocysteine S-methyltransferase)
- TMEM171 (transmembrane protein 171)
- GJC2 (gap junction protein gamma 2)
- GPR12 (G protein-coupled receptor 12)
- THEMIS (thymocyte selection associated)
- IL4I1 (interleukin 4 induced 1)
- MOGAT1 (monoacylglycerol O-acyltransferase 1)
- SCN4B (sodium voltage-gated channel beta subunit 4)
- CYP1A1 (cytochrome P450 family 1 subfamily A member 1)
- POLN (DNA polymerase nu)
- OSBPL3 (oxysterol binding protein like 3)
- EDA (ectodysplasin A)
- DUSP2 (dual specificity phosphatase 2)
- EPHB2 (EPH receptor B2)
- RDH16 (retinol dehydrogenase 16)
- CD3E (CD3 epsilon subunit of T-cell receptor complex)
- KLHL4 (kelch like family member 4)
- GABRB3 (gamma-aminobutyric acid type A receptor subunit beta3)
- LAD1 (ladinin 1)
- SLC1A2 (solute carrier family 1 member 2)
- HOXA4 (homeobox A4)
- TREH (trehalase)
- TCHH (trichohyalin)
- BARX2 (BARX homeobox 2)
- SLC26A4 (solute carrier family 26 member 4)
- ACTR3B (actin related protein 3B)
- BCL6 (BCL6 transcription repressor)
- EYA4 (EYA transcriptional coactivator and phosphatase 4)
- FREM1 (FRAS1 related extracellular matrix 1)
- FAM25C (family with sequence similarity 25 member C)
- PDCD1 (programmed cell death 1)
- ELOVL3 (ELOVL fatty acid elongase 3)
- MAB21L3 (mab-21 like 3)
- TLR9 (toll like receptor 9)
- RAPGEF5 (Rap guanine nucleotide exchange factor 5)
- ETNPPL (ethanolamine-phosphate phospho-lyase)
- CIDEA (cell death inducing DFFA like effector a)
- LGALS1 (galectin 1)
- CFD (complement factor D)
- CAP2 (cyclase associated actin cytoskeleton regulatory protein 2)
- DNAH3 (dynein axonemal heavy chain 3)
- STK39 (serine/threonine kinase 39)
- RGS1 (regulator of G protein signaling 1)
- FOSB (FosB proto-oncogene, AP-1 transcription factor subunit)
- CD7 (CD7 molecule)
- JCHAIN (joining chain of multimeric IgA and IgM)
- SP5 (Sp5 transcription factor)
- GSTA1 (glutathione S-transferase alpha 1)
- OMD (osteomodulin)

Set: GSE148997 PBS-vs-FGF19 Mm Liver
Study: GSE148997
